Organism: Homo sapiens
Source: Harmonizome dataset LINCS L1000 CMAP Signatures of Differentially Expressed Genes for Small Molecules
Set type: small molecule perturbation
Association: gene-small molecule associations by differential expression of gene following small molecule perturbation
Measurement: gene expression by L1000 assay

Increased expression (80):
1060P11.3, ABCG1, ADD3, AKR1C2, ALCAM, ALDH5A1, AMFR, AQP9, ASCL1, BASP1, CCL18, CCR1, CD9, CEACAM6, COG5, COL11A1, COL5A2, COL6A3, CTSZ, CYP1B1, DAB2, DMXL2, ECM1, EGR1, EGR2,
EID1, EIF2S3, FHL1, FPR1, FUCA1, G0S2, GALNT12, GALNT7, GM2A, GPM6A, GPNMB, GSTP1, H1-2, HGF, HIP1, IFITM1, KCNJ2, KCNMA1, KDELR2, LAMP1, LDHB, LEF1, MAGEA12, MAGEA3, MAGEA6,
MAN2B1, MPP1, NCF2, NLRP2, NR1D2, NTS, OS9, PBLD, PDK4, POSTN, PRAME, PROS1, RCAN1, RRAGD, SAP18, SEPTIN8, SERPINA1, SPINT2, SSBP2, STC1, SYT1, TENM1, TFPI, TGFA, TLR4,
TMBIM6, TMED3, TSPAN3, TUSC3, VIM

Decreased expression (84):
ADGRG6, ASS1, ATP1B1, AURKA, C3, CA2, CCNA2, CD200, CDC20, CDC42EP4, CEBPA, CHORDC1, CKS2, CTNND1, CXCL13, CXCL14, DNAJA1, DNAJA3, DNAJB1, EIF5, FCGBP, GJA1, H2AX, HMGCS1, HNRNPD,
HSPA8, IFNGR1, IGHM, IGKC, IGKV1-5, IGKV4-1, IGL, IGLJ3, IGLV2-23, IGLV3-19, JCHAIN, JMJD6, KPNA2, KRT14, KRT23, LCN2, LOC100505650, LPAR6, MED17, MRPL12, MRPS12, NRIP1, NSG1, NUSAP1, NXN,
OSER1, PCLAF, PCNA, PDPN, PDZRN3, PEG3, PKIG, PLAC8, PLCXD1, PLK1, PLK2, PNP, POU2AF1, PROM1, RAE1, S100A7, SEC24B, SLC38A2, SLPI, SMAD1, STIP1, TBP, TCP1, TIMM9, TLE1,
TM4SF1, TNFRSF21, TOP2A, TRIM2, TUBB2A, TUBB3, TXLNA, TYMS, XBP1

Gene set: BRD-K19220233_JNK-9L_HEPG2_24_h_10_um
